Gene list: CPC006 SW948 6H-3-methyladenine-10.0
Species: Homo sapiens
Database: Enrichr library LINCS L1000 Chem Pert
Set type: genes differentially expressed after treatment with a drug or compound
Resource: https://clue.io/

Up-regulated or higher (54):
IL16, BBS4, ZNHIT6, EPS15, CCP110, ITCH, LGI1, POU3F2, ODAD2, DDX42, CTTN, ZNF93, SYNRG, PATJ, ENSA, POLR1HASP, ZRSR2, ZNHIT2, FRZB, KIF22, CEND1, PPIA, PLCE1, ADK, MIA2,
ZNF783, TM4SF1, ATP6V0E1, FBXO24, PRDM5, INHBE, CLU, PPFIBP2, KDM5B, ZNF84, KIF25, PRPF4, CBLL1, PLIN3, HUS1, ZPBP, DUSP6, ITGB1BP1, SNHG20, DIO3, PPIC, NRXN2, DOCK6, LMO4, CCND1,
EHD2, ZP2, MYO10, CEP68

Down-regulated or lower (45):
ACADL, ADM, ADSL, AMZ2, ASPH, ATP2B2, B3GALT1, B4GALT1, BCAT2, BDH2, BLK, BTN3A3, C6orf62, CALM1, CCL5, CCR3, CCR9, CDC42, CHI3L1, CRY2, CUL4B, DDX17, DEPDC5, DUX1, EHMT1,
EPHX2, ERBB3, ESRRA, FHL2, GABRR2, GATA2, GDI2, GOLPH3L, GTSE1, HEG1, HLTF, LAX1, MAGEB2, PGRMC1, RACK1, RXYLT1, SIKE1, SLC38A7, SOD2, SRGN
